Gene list: PORCN
Species: Homo sapiens
Database: Harmonizome dataset CM4AI KOLF21J CRISPRi Gene Perturbation Atlas
Description: porcupine homolog (Drosophila). This gene belongs to the evolutionarily conserved porcupine (Porc) gene family. Genes of the porcupine family encode endoplasmic reticulum proteins with multiple transmembrane domains. Porcupine proteins are involved in the processing of Wnt (wingless and int homologue) proteins. Disruption of this gene is associated with focal dermal hypoplasia, and the encoded protein has been implicated in cancer. Multiple alternatively spliced transcript variants encoding distinct isoforms have been observed. [provided by RefSeq, Aug 2013] (NCBI Entrez Gene Database, 64840)
Set type: gene perturbation
Association: gene-gene perturbation associations by differential expression of gene A following perturbation of gene B
Measurement: gene expression by RNA-seq

Increased expression (769):
BIN1, PDCD2L, RHD, SCAF1, ADAMTS14, RILPL2, CXXC1, PRCD, IL17C, SNTG1, FHIP1B, TMEM53, ADGRG6, GRPR, ZC3HC1, FBXL6, NETO2, MECOM, CASP9, GNG2, LRP3, AP5B1, CLN8, CTDP1, SMIM12,
DPP3, DFFB, RHOG, PACSIN1, FBXO41, ZNF516, ATAT1, MTMR1, MRI1, DOC2B, CMTM3, TLNRD1, MYO3A, EHD1, MFSD2B, ZSWIM8, NPFFR2, NMNAT2, KBTBD6, BEX4, ST6GALNAC4, MRO, CD74, PDK2, GRID2IP,
MRPL38, AFMID, KLF16, LGALS8, FSTL4, ZNF382, CACNG2, RNASET2, RPE, CGN, GCC2, HMGXB3, COL27A1, CRYGD, CHRNB4, NDUFB6, PPOX, GINS3, GPR139, IKZF2, ARID5A, GSTK1, TMC7, NPTX1, ZNF343,
DGKA, DGKK, LRRIQ4, ADPRH, TMEM121, NUDT17, RNF34, SLC43A2, CEP55, SLC44A3, WDR86, HIVEP3, DIO2, COQ3, ACOT12, RXRB, OSMR, ZNF804A, SPTB, PNPLA5, NOS1, SYTL2, DNAJB4, AGBL5, ABO,
FOXO6, ZNF316, GRIK1, PPP1R37, INPP5D, TMSB15B, AIMP2, SYTL5, KCNH4, UBOX5, NOS3, DDX10, URGCP, ITPKB, ZBED3, MAPK7, CACNA2D2, FES, FAM228B, CFAP221, ATP4A, DNAH7, RP1, ELMOD1, CD37,
DMWD, FXYD3, RCN3, HIGD1B, IDNK, SHKBP1, LRTM1, GPR87, PFKFB2, VENTX, SLC35A4, SLIT1, BEST4, FLNC, APLP1, RNF182, KLHL26, KLHL21, CRELD2, PSTPIP2, SNX11, TUBA4B, KHK, CDKL4, OLFML2A,
DEPDC7, KHNYN, PGAM5, HCRTR1, LACC1, NANOS1, DHX58, DDIT4L, PRICKLE2, LRRTM3, COL6A6, ALG1L2, CDH6, THAP2, CRB3, BCS1L, SH2D7, CXorf65, LIX1L, MTMR8, VPS18, MEX3D, CNTNAP3B, TNK1, LYST,
CPNE2, ATG9B, CUL4B, GCLC, NYAP1, CCDC17, FSIP1, SPAG17, CCDC144A, ZNF92, TFPI, LASP1NB, C1orf210, PPP1R15A, KLF11, CPNE7, DDX43, ZNF582, TRIM62, ATP6V1D, RASL10B, BBS2, INHBE, CD4, TNFRSF18,
FA2H, TELO2, PLEKHG2, SERTAD1, FER1L6, MAMSTR, SPSB1, DUSP19, ATP2B2, KIF20A, EGF, TNFRSF8, SLC2A12, SPARCL1, ARSI, RGL2, TOM1, PRR14, C1QTNF4, SEMA3D, MYD88, HPGD, MYT1, DPPA2, FOXL2NB,
EXOC3L2, POLR3GL, GMPR, SPP1, METTL25, RAB24, GLRA2, PRLR, ZNF41, PIWIL4, PLCB2, ZNF233, TGFB2, CGREF1, CACNA1E, SLC15A2, KCNAB2, RCSD1, IL17RA, ZNF570, TEF, OSBPL5, LMO2, TINCR, HAPLN1,
TCL1B, BRSK2, PLEKHB1, RUNX1, ZNF28, SLC45A3, LZTFL1, PBOV1, REC114, HLA-DPB1, LEF1, SLCO4A1, DNALI1, FAM156A, VSTM2L, GPC5, C6orf47, CNTNAP1, IL20RA, IL20RB, ZNF628, EFNB3, CPLANE2, DUOX1, NAT9,
ERVV-2, ITSN2, SLC7A14, C2CD4C, BORCS7, STOM, C4orf36, RIMKLA, PROCR, C1orf94, EFCAB12, CABCOCO1, SLC29A3, PDE2A, FAM222A, LAMB2, PYY, SHISAL2B, PCSK4, ZNF526, COPS7A, CC2D1B, SATB2, PLA2R1, H2BC8,
EFCAB7, FAM111B, EVA1A, PABPC4L, DONSON, GPX3, HDDC3, SLCO2A1, LYG2, STK10, ACP4, VPS16, ADGRG5, RTN2, GNS, ARL6, POU2AF3, KMT5C, TBCCD1, BICRA, MAPT, FSHR, SCN1B, SLC66A1, SCUBE1,
RRP8, PLPPR1, SEPTIN8, RHBDD1, CHCHD4, POGK, SPHKAP, TMEM31, AGAP6, LRRC7, HEXD, RGS8, RGS3, IL18, ZDHHC24, ZNF142, PABIR1, ZFHX4, RIOX1, SFR1, MEAK7, C19orf44, XG, MOS, SEC14L2,
DMAC2, BICDL2, BORCS5, LRRK1, FAM234B, C16orf46, TIPE1, PPP1R14C, ACY1, CCDC163, MOB2, SPMIP3, ZKSCAN8, AJAP1, TAF5, ZNF674, CSAD, COMMD9, TMPRSS5, PTPN18, CATSPERB, ECM2, LINC02610, BOLL, GOLGA8J,
JMJD4, PHOSPHO2, NHERF2, LINC02762, GJC3, C20orf203, LYSMD3, PAQR7, C11orf65, APOBEC3B, MAPK12, PICK1, SCAMP3, SLITRK4, GREB1L, GHR, APCDD1L, CYP39A1, ZNF530, SMTNL2, TMX4, MAGIX, HLA-E, ZNF444, SEMA7A,
TMEM47, TRHR, GDPD1, AK1, IFFO1, ARMC7, TULP2, LPAR4, FAM53A, RAB3D, TNFRSF10B, TEX22, MAGEH1, BCAN, KCNQ1, TFAP2C, SPTBN2, LOC124902694, ASAP3, SRRM5, ELOVL1, FKBP15, ZNF223, EFCAB9, ARHGAP24,
FRRS1L, WNT4, RD3, ALPK1, SYP, INPP4A, TMEM74B, TNNC1, PDGFRA, SYT3, OR56A1, NEK9, RINL, FBXO30, POM121L2, ERICH2, TIGIT, ZNF605, UBFD1, ALG6, IDO1, RNF19A, ZNF700, APOOL, TUT1,
H4C5, EPHA2, ATXN1, DNAJB1, TMEM25, MTMR6, NCLN, MAGI2, CEP120, TSPAN17, TRMT2A, ERCC5, MIDN, SPATA33, PER3, SARM1, SLCO1A2, LPAR1, DAGLB, NANOGP8, OGFR, CYP2U1, ERVMER34-1, PRELID2, MRPL11,
UNC5A, ZNF559, BCL2, VRK3, BLOC1S2, MACROD2, MACO1, POGZ, FGF2, LINGO2, CEP350, MCM2, PSMA3, BRD2, CDK19, SOD2, APBB2, DYNC2I1, CPEB4, ACAT2, PM20D2, GFPT2, TACC3, VIM, TMEM116,
ST3GAL4, PPM1H, MOSPD1, CNTRL, RNF144A, GINS2, SEMA4C, SP110, PPP1R16B, TRPC5, SOCS6, PCDH11X, CCDC18, RC3H2, SYT17, WHR1, SPC25, PTPRM, NDUFV1, PPP2R2D, ASPHD2, TONSL, ZMYM1, CNIH1, SLC35A1,
H2BC4, CCDC88C, SLC41A1, ANO5, POU2F2, KCNC4, IL1RAPL1, NPIPB11, SLC9A5, LARS1, MIGA2, SLC12A8, IL27RA, BICDL1, MTRES1, POLR2F, TLE3, PI4K2A, ZNF571, TVP23B, NCBP2AS2, CCDC91, MICOS10, SEPTIN6, SLC9A1,
PLCB1, BLTP1, SH2B2, PIK3CB, BRIX1, HSF2BP, YPEL2, PABPC4, SH3PXD2A, MDC1, STAT4, KIAA0040, NFIA, C11orf24, TAGLN2, TCF20, SLC7A10, CNOT7, CDK8, RBBP9, ADNP2, ARHGAP22, RND2, LRRC4B, FLVCR2,
TMCC3, CRABP2, PREPL, FBXO32, AURKA, CAV3, BRD3, UBE2L6, HSPA13, OTUD7A, UHRF2, FHL2, KCNMA1, GRTP1, TRAPPC12, MAP3K15, TOMM40, MAN1A2, DOC2A, HSF2, CDON, TMX1, NCAPG, KIAA0825, MAPK8IP1,
SEC31A, AGPAT1, DIDO1, MYNN, VPS36, UPF3A, GSK3B, SAAL1, CREM, EIF4ENIF1, GSAP, BAG6, TBC1D25, EXOSC8, EXOSC3, PARL, SLC7A2, IPO8, TCF15, UBE2Q2, KLHL14, ANAPC5, RILPL1, MRPS9, NKIRAS2,
PHF20, JARID2, NFKBID, UBAC2, SLC35E2B, SLC35F2, HIRA, ABCE1, DDIT4, VPS13D, TMEM165, SLC17A5, RNF175, ADAM17, PCSK7, DYNC1I2, SPRYD4, TMTC2, HS6ST2, PLD1, TMEM138, FCHO2, ENTPD5, HESX1, RFC4,
DOCK10, AFAP1L1, PCMT1, ARG2, SLC6A15, ANP32A, ZNF146, AMT, STIM2, C6orf136, ZNF846, KHDC1, TTC17, ZFP91, KIF16B, MRPL17, DENND1B, PRKD1, SPIN1, NDUFA5, STEAP1B, TRIL, CACNA1D, ZNF100, TEC,
RAP2B, ATG14, DUSP14, SQSTM1, SLC25A46, PPTC7, DENND5A, NDUFA8, SLC39A9, SLC39A1, SCAF4, SEMA5B, FBXO2, CCDC85A, KIAA0408, DOCK6, TUBB6, MRPL51, DSTYK, LAMC3, PLEKHG1, SRSF1, MTRF1L, PIGQ, ERBB4,
MED13L, GMEB1, SPDYE2, ESPL1, ATP13A1, ZNF281, ENPP5, ASPM, SLU7, MOCS3, KITLG, KIAA1586, CDH7, SUCLA2, ZNF17, ARAP3, RYR1, E2F5, MMADHC, DHX33, NDUFB5, RASIP1, FTSJ1, ZBTB26, TCEAL5,
LPGAT1, TAX1BP1, NAV3, CEP126, CENPT, SDC2, PLS3, PGM2L1, XPO1, SLIT3, MANBA, STK32A, FAM199X, COL25A1, METTL21A, FBXL4, ZBTB24, TERF1, CHD1, KCNIP4, ZSCAN26, TDRD3, TDRD7, CD151, ASCC3,
RPL3L, ATF4, TSC22D1, DCTD, KLKB1, GCC1, PRDM10, ITGB3BP, AGFG1, XBP1, UBE2W, UBE2O, TMEM128, DYNC2H1, GTPBP6, ZFAND6, UBAP1, HDAC9, ABCF2

Decreased expression (1000):
ERGIC2, TRNP1, ADAM19, ACTN2, ARL13B, USP36, ZNF844, DOCK2, THNSL2, POLR3B, TROAP, TMEM65, ZNF629, ENOX2, MKRN2, ZNF782, NOX4, TBC1D13, HSPA1B, TTI2, AP3M1, ZNF704, ALAS1, DHPS, AGO4,
ZNF212, HLA-C, MGAT1, SYTL1, GPATCH11, TTC31, DCAF15, RTEL1, CENPQ, DHX32, ITPRIPL2, TMEM39A, ZNF266, DDX23, PFDN6, RPS6KA5, CANT1, PNRC1, TRPV1, ZNF236, FAM184B, CASP2, SUV39H1, TRIM36, RSPO4,
CUTC, ZNF740, TMEM14A, PIGT, LRFN4, ISG15, CHODL, NPHP4, MMGT1, UBXN1, SH3BP1, TRABD, MTFP1, ELOVL4, C6orf141, FZR1, RETREG2, DNAAF4, STN1, ATPSCKMT, H2AC6, CSKMT, SLC25A37, ARL2BP, RNFT2,
SEC11C, ITPK1, MAVS, CELF5, BNIP2, FLAD1, CTCF, CBLB, RPS3A, BEX3, ZNF738, MAPRE2, FASTKD4, COQ4, UBE2G2, RAD51AP1, GFOD2, SLC25A43, STIL, TMEM260, TAGLN, TSN, EIF2AK4, ATAD2, ACSL4,
E2F4, FBXO27, PPP2R5E, PIN4, OTUD4, FIP1L1, PCMTD2, SUGT1, ADCY9, TSPYL1, PDCD4, WDR77, YIF1B, COX15, NDUFA9, NUDT6, ZBTB46, AGK, NIPA1, HEBP1, WASHC4, FIS1, PRPF8, CDK4, EFCAB10,
POMT1, RNF126, SVIP, ZKSCAN5, MANBAL, EGLN1, UPP1, CDR2, ZFP82, BCAT2, RPGR, NECAP2, SERPINF1, TUB, VAMP2, MRPL55, SEC23B, SACK1E, WRAP73, CCS, RNF26, PPM1N, EEF2KMT, IFNGR1, PARVB,
IFTAP, MRPS6, TMPO, TCP1, GNG5, POLR2H, FAM162A, DYNLL2, PTPN21, ADAM9, WFDC2, GLYATL2, NEK2, MSTO1, GRWD1, EGLN3, MDFI, SBF1, METTL22, SRSF6, RAB31, UTP25, CKS1B, STK26, CHCHD10,
ICE2, DTWD2, ISCA2, DLEU7, PCNX4, HSP90AA1, FOXN2, RUSC2, SRSF12, CMC4, PLAU, RFX2, AASDH, RAB39B, STOX1, ARMCX4, MMP2, ATP6V0D1, INPP5B, SLC19A1, STRADB, TCN2, RASGRF2, DCLRE1C, RXRA,
PRKAA2, RHPN2, PLXNB1, CPT1C, PPP1R1A, SOX12, PAAF1, TPBG, ZNF506, NFIL3, MFSD2A, TMEM231, PRR11, YARS2, RBM41, ARHGAP45, GRAMD2B, INTS6L, H3C10, RAVER1, EVI5, P4HA1, LEPROTL1, ELOB, EIF3F,
ZC3H6, CEBPB, ZNF362, SPIN3, SGCB, WASF3, NOL8, CEP85, PTPDC1, GSDME, HAT1, CDIN1, NDUFB11, ABI1, TNFRSF12A, RUFY2, TULP3, ECD, CNST, ANKS3, DNAJC5, LNPEP, TTC23, UNC50, OTULIN,
MORN4, RRP9, GTF3C4, MPND, ZSCAN18, TBC1D19, LRPAP1, FYCO1, NEK7, AXL, FUT9, FAM171B, NDUFB3, ATG4D, PHYKPL, CRIP3, SLC35D2, THG1L, VPS72, COMMD4, SATB1, WHRN, NR5A2, POLDIP2, NAPB,
RPAP3, PRPF38A, ITGAL, CFI, PTCH2, RAD9B, HOXA10, KRTAP11-1, ALPP, CCDC175, RIIAD1, GOLGA8K, GOLGA8G, SGSM3, FBXO15, LGALS9C, CXorf49C, C10orf105, PPP1R27, ETV3L, FAM151B, TM4SF19, LAMB4, MEIS2, PCDHAC2,
ADCY10, KCNA5, KCNA1, BHMT, PLA2G2C, REG1B, KLHDC1, SPATA17, PRAMEF7, POU4F1, ABLIM3, CLUL1, NOTCH4, MSMP, RAPGEF3, WDR11, WDR19, KRT33A, SLC25A31, LY6G6D, C3orf62, ANKDD1B, NYX, ATXN3L, CFAP126,
CALY, RIBC1, RAB27A, CSF1R, TMPPE, TCAP, LYPD8, PSG4, CTRB1, BCL2L15, LHX5, SOSTDC1, HOXA7, HOXA3, SDR42E2, CTSF, TAGAP, NT5C1A, LYZ, DLX6, PYGO2, RETN, VWF, DEFA6, SIGLEC12,
FCRL4, FCRL6, FCRLB, CHST13, GFRAL, ACSBG2, SCUBE2, SMIM18, FGF1, ATF6B, CD200R1, TAPBPL, LY96, VSTM5, GADD45G, PRR32, UTS2B, MOB3C, LRRC19, LRRC15, CHRNA4, CHRNA9, SIRPG, ILDR2, MUC4,
KLK7, SLC31A2, PCDHA11, CNTD1, CATIP, SFRP4, UNCX, RNF122, P2RX1, ZCCHC18, TIPE2, KISS1, DHH, RBAK, TEKT3, TEKT4, IL1A, RRH, SERPINA4, SERPINA9, TAT, ALOXE3, GPR119, OR2L3, CCDC179,
CRHR1, OR1E2, FAM209B, CCDC24, DDI2, MRPS10, CLEC4C, CDH12, CDH15, CDH19, HTR1E, ATAD5, TCIRG1, NIPAL1, HMHB1, F2RL3, SULT2A1, WFDC8, INHA, UGT2B17, SWSAP1, BPIFB1, CAMK2A, RNASE10, KLF4,
LRRIQ3, DDHD1, SCML1, SCML4, PRAMEF19, PRAMEF14, CYP2A7, DEFB107B, OR2V2, TSLP, SPANXC, THTPA, S100A14, UBQLN3, UBQLNL, SV2B, PLCG2, PSMD4, DKK4, EBLN2, USP17L22, CST6, CST4, HDAC10, NXNL2,
OR56A3, SLC13A5, PLAT, OR10J4, RAB40B, PHLDA2, F10, DPT, RBMXL2, IBA57, ZNF57, IGFBP7, GAB4, ZSCAN1, KRTAP19-3, GAGE10, EREG, RHPN1, CCL21, CCL20, MYF5, GFI1B, FNDC8, PALM3, GAL3ST2,
IL17REL, EBF4, EBF3, EBF2, FRZB, PDCL2, PCDHGB4, ODAM, APOH, C10orf120, LETMD1, BLID, ZP3, ME3, PLA2G4E, CMTM5, TMEM150A, MUC5AC, ANKRD62, IL12A, PRSS55, DMTN, DEFB116, ANKRD13B, IER5L,
ACSM1, ACSM3, TARBP2, PRAME, SLC24A4, ZXDB, LPAR6, GPER1, NUTM2G, NUTM2D, EPO, SMG9, FITM1, POTEA, ASIP, PNMT, VTCN1, PXT1, TRAPPC2B, CBFA2T3, KIF26B, FGF10, VCAM1, CHAT, CYP2W1,
EPN3, TOMM40L, SNTN, REEP6, FEV, ABCD2, LRRC39, LY6G5C, CYP7B1, MAGEA10, C10orf95, ZNF829, ACAN, PSG11, ADRA1B, SPNS3, TGM5, PADI2, ZPLD1, GUCA2B, PUS7, TAS2R43, ZC3HAV1L, KCNK15, TMEM213,
AZU1, LAG3, CLNK, TRMT10A, LTB4R, GALNT4, KIF12, NLRP7, GLB1L, ICAM5, NEUROD1, NEUROD6, SSPN, IRX6, IRX3, DCST2, OR6B1, ANKRD30B, ISLR2, MMRN2, CD36, R3HDML, ACADL, FCGR3B, RBP5,
OR52A1, MEIG1, HOXB9, HOXB3, DYRK2, EN1, PODN, KRTAP4-6, ABRACL, ST8SIA5, ST8SIA4, BTBD17, TPRX1, IL23A, ZNF564, OTOL1, FGF6, FGF5, BLOC1S3, TLDC2, CLCF1, ZNF764, KRTAP5-7, ATAD3C, STAP1,
ZNF35, PNLDC1, C12orf42, CFAP54, ABCA6, ITIH2, LOC105378220, FAM181A, MPP4, SPACA4, PLXNA3, PEG3, REM2, SP8, SP6, ATP2A3, PRAMEF2, CLCN1, GALR1, PTGS2, EIF1AD, MPO, MPZ, ATOH8, OXT,
KRT74, ZNF157, OR2G6, AGFG2, GIMD1, LRRC61, LRRC66, PNOC, LGR5, S100A3, LONRF2, LRRIQ1, RIMBP3C, SHH, NUDT14, DRGX, GTPBP3, GAGE12E, DLX4, CELA1, PSCA, DNASE1, OCM2, OR52B6, SPP2,
OR2AJ1, PER1, TMEM79, GMFG, C9orf152, RPL38, PTGER3, NKG7, GUCY2F, SNPH, INS, SLC2A14, GSG1, CA9, NFKBIL1, CYP4F11, TRPV4, CXCL9, BIRC3, STRA8, TRAT1, PRAMEF4, C11orf87, OR13D1, NXT2,
GFI1, CA1, FBLN5, CYLD, ZNF185, ZNF182, OR52E8, LYNX1, PMFBP1, TNIP3, SPINT3, GIMAP8, GIMAP4, GIMAP6, GIMAP7, GYPB, TAS2R8, SSTR3, ATP1B4, SLC30A4, EML5, FNDC7, MSC, GFAP, PRL,
TBR1, ARHGAP36, UCP3, MSS51, DAPP1, M1AP, LRRC53, TKTL2, AADACL4, PSMC1, CCL3, CCL7, ZNF808, NME9, GSTM5, COLGALT2, CCDC62, CABS1, NRAP, ZBTB49, STRIP1, TNFSF14, OR2T27, KRT28, NCF4,
KCNB1, SERPINE1, HES7, GPR151, TMEM151A, CYB561D1, RAB19, TNNI1, EPPIN, GFRA3, UGT1A4, UGT1A7, MGAM2, PDIA2, EPS8L3, NXPH4, NCMAP, CABP4, PRICKLE4, SLC16A14, SLC16A13, SPINK7, PLIN5, SMAP1, CD1E,
CD19, EPAS1, SERPINA10, OR7A10, FBXL8, OR52H1, MAGEB16, SCG3, GPR162, ZNF491, FAM167A, SMN1, ASB15, FMNL2, ARID3C, CLEC12B, GOT1L1, MYO7B, OR6C76, RBM15, DEFB103B, TSHB, ABCC9, GOLGA1, ENPP3,
LDHA, TMPRSS11B, FRG2, OR1Q1, TSSK4, TSSK3, PIGH, GPR6, HNF4A, CETN1, DNAJC7, TAS2R7, ANGPT1, SYCP1, SLC22A12, USH1C, KBTBD11, ZNF99, TBX21, TAS2R31, TAS2R38, ACTRT3, OR2A7, PCDHGA10, IL36G,
CD300LD, ZNF439, OR5H2, PCDHA7, PTPRQ, IFIT2, WDR33, AMY1C, TUBA3C, CCDC13, IRF4, ZBTB14, TRIM69, TRIM64, TNFRSF19, FOSL1, MAL, CLIP4, CD48, GAS1, UGT2A3, OR2Y1, GOLGA6L2, FCGR2B, FCGR2A,
OR51B4, CUL7, CBLN3, CATSPER1, HOXC8, CTU2, DEPTOR, UGT2B28, SCRT2, ZNF572, OXR1, ZCCHC13, GZMB, TIFA, SLAMF7, KLRF2, C1QTNF7, MYOC, OR4Q3, CRACR2A, FOXI3, CCR4, CDSN, CDKN2C, S100G,
ZNF862, MS4A13, OBP2B, OPLAH, GLI4, SBSN, CNTFR, PGLYRP4, RBM44, C6, PTH, IL1RN, CASKIN2, SAMD10, STARD6, TAS1R2, PLEK2, FRY, GPR132, NPIPB6, WNT9B, TMEM119, FOXD4L1, CSF3, RNF186,
CST3, MSGN1, OR7D2, HNRNPCL1, ZNF705G, CD70, REP15, BHLHE41, SMTNL1, PCP4L1, OR52E4, GC, ASB4, OR11H12, IGSF23, RPSA, ADRB1, ADRB3, IQCF6, OR6F1, PRR23D2, FOXN4, C16orf90, STX19, OR2T8,
STMN2, DUSP9, BMP10, BMP15, RHCE, HOXC12, SIM1, HRNR, MYH2, MYH3, CADM4, GPR35, GPR37, PUS10, ZNF528, LTB4R2, FDXACB1, GPX6, BEND6, PROP1, ST6GALNAC2, AVPR1B, AVPR1A, OR10H3, OTOF,
TMOD1, CES4A, SPATS1, ERVW-1, ACAP1, RIPOR1, IRAG2, PHF24, ELAPOR1, WASHC3, H3-5, CCDC9B, TBC1D3G, CCN3, CRPPA, FAM237B, TAF11L12, FAM240B, TAF11L13, TAF11L11, TAF11L14, P3R3URF, H2BC12, DNAI7, SHISAL1,
MATCAP2, PLAAT2, CLXN, MARCHF10, DIPK2B, RIPOR3, CCDC191, TOGARAM2, H4C2, DNAI3, GARIN1A, ATP5MGL, PJVK, KLF18, SPEM2, TERB2, PRR23E, ARMH2, TEX13D, IQCN, SNORC, FYB2, OR52P1, CENPVL2, ZNG1F,
MCTS2, OOSP4B, TEX54, C19orf85, SAMTOR, CIMAP3, CHD9NB, REELD1, DAAM2-AS1, WASH8P, WASL-DT, SPRR5, FAM240C, FAM236C, OR8G3, DNAAF19, SLC67A1, ZC3H11C, DRC5, FAM90A5, CATSPERT, COXFA4L2, KRABD3, SLC38A12, LOC124903185
